Organism: Mus musculus (genes given as human orthologs)
Source: ChEA3 benchmark signatures
Content: genes that go down after a single transcription factor is knocked out, knocked down or overexpressed (GEO study)

Genes (275):
ABRACL, ACOT9, ACTR3, AMPD2, ANP32B, ARL5A, ARPC5L, ASXL1, ATP5F1A, ATP6V1D, ATP6V1G1, BCAP31, BMS1, BRK1, BTF3, C1QBP, CALM1, CASP8AP2, CCM2, CCNG1, CCT3, CCT5, CCT6A, CCT7, CD164,
CD2, CD81, CD83, CDIPT, CEP19, CETN2, CHCHD10, CHORDC1, CISH, CKS1B, CKS2, CLPTM1L, CNDP2, CNTD1, COX17, COX4I1, COX6B1, CRLF2, CTLA4, CTNNA1, CTSS, CTU2, CYB5A, CYCS, DBP,
DCTN6, DDX39A, DDX5, DEK, DHX15, DUSP1, DYNLT3, EDF1, EEF1B2, EIF1, EIF3F, EIF3I, EIF4G2, ELOVL5, EPHX1, EVA1B, EWSR1, FBXW11, FEN1, FHIP2B, FNTA, FOXP3, GBP3, GBP7, GCSH,
GIMAP8, GPR174, GPX4, GSTP1, GVINP1, GZMB, H2AZ1, HACD3, HADH, HINT1, HMGN1, HMGN5, HNRNPA2B1, HNRNPA3, HNRNPDL, HNRNPK, HNRNPLL, HNRNPU, HSP90B1, HSPA5, HSPA8, HSPD1, ICAM1, ICOS, IGFLR1,
IGHM, IKZF2, IKZF4, IL2RA, IL2RB, IL33R, IMPA1, IMPDH2, ISG20, ITGAE, ITGB8, ITM2C, IVNS1ABP, JPT1, KCNK6, KCNN4, KDM2B, KHDRBS1, KLRG1, KRTCAP2, LAMTOR5, LAPTM4B, LAPTM5, LCLAT1, LILRB4,
LTB, LUC7L3, MAP1LC3B, MAPKAPK3, MATR3, MBNL1, MCL1, MDH1, MDH2, MGST2, MIEN1, MORF4L2, MRPL39, MRPL52, MXD4, MYB, NCF4, NCMAP, NDFIP1, NDUFA1, NDUFA12, NDUFA13, NDUFA5, NDUFB10, NDUFB5,
NDUFB6, NFKBIA, NGDN, NRP1, NSMF, NUCB2, NUP153, NUTF2, OAZ1, ODC1, PABPN1, PARK7, PDE2A, PEBP1, PENK, PHGDH, PHLPP1, PIM1, PITPNM1, PLP2, POLR1C, POLR2B, PPIB, PPM1M, PPP4R1,
PRDX1, PRPF6, PSMA3, PSMB4, PSMC2, PSMD14, PTGER4, PTPRC, RAB5A, RAN, RAP1A, RAP1B, RBBP7, REPS1, RGS1, RPA1, RPL10A, RPL13, RPL13A, RPL14, RPL17, RPL19, RPL22, RPL27, RPL3,
RPL35A, RPL5, RPL8, RPL9, RPS10, RPS11, RPS12, RPS13, RPS2, RPS20, RPS27A, RPS3, RPS8, RPS9, RPSA, S100A10, SACM1L, SAMD9L, SASH3, SDF4, SEC11C, SELENOP, SELL, SEM1, SEPTIN7,
SERBP1, SERINC3, SERP1, SH3BGRL, SHISA5, SMARCD2, SMC4, SNRPD2, SOCS2, SOCS3, SP3, SPIN1, SPINT2, SRGN, SRSF7, ST8SIA4, STT3A, SUMO1, SYNGR2, TBCA, TBCB, TCEAL9, TENT5A, TLR1, TMA7,
TMED2, TMEM109, TMEM123, TNFRSF18, TNFRSF1B, TNFRSF4, TNIP1, TPI1, TPM4, TRIM59, TTC13, TUBA1B, UBA2, UBA52, UQCRB, UQCRC2, VAMP3, VIM, VMP1, VPS4B, VPS54, WDR6, WSB1, YTHDC1, ZFP36L1

Experiment: FOXP3 ABLATION MOUSE GSE6681 CREEDSID GENE 91 DOWN
